Markers Present In Ndnf Car4 GABAergic Neurons PMID26727548
Homo sapiens, Enrichr library HDSigDB Human 2021

Study: PMID:26727548
Set type: gene signatures collected for Huntington's disease research
Resource: https://www.hdinhd.org/

Genes (12):
ATP6AP1L, GABRD, HAS2, KRT12, LAMP5, MPPED1, NDST4, NPY, PDE11A, RELN, TIPE3, TNNT1
